Organism: Homo sapiens
Source: Enrichr library LINCS L1000 Chem Pert Consensus Sigs
Set type: genes differentially expressed after treatment with a drug or compound
Resource: https://maayanlab.cloud/sigcom-lincs/#/Download

Up-regulated or higher (250):
MRTFB, MSX1, CYP26B1, KIF14, LPL, ADD3, CHGB, UBR5, GLUL, GPM6B, CLCA4, PIK3C2B, ASPH, KIF18A, SCGB1D2, NFIB, GRAMD1C, SEMA6A, SRC, E2F2, ITGA7, TNFAIP6, LAP3, DAXX, RNFT2,
CXCL6, ADH1B, LRRFIP1, BCL11B, GOLGA8A, TXNDC9, F13A1, BCAT1, COL15A1, USP11, HMGN5, CSGALNACT1, TRAPPC3, NOVA1, FHL1, ADIPOQ, LUM, CAV1, PDZK1IP1, EIF5B, SCG3, SELENOP, SNAP25, TSPAN7, APLNR,
PLIN1, SCG2, GAS1, CHN1, ZC3H13, APLP1, PRKCB, DMXL2, CFH, SLC35E3, DNMT3B, GPATCH8, DUOX2, PAX6, CEP68, STAG2, SLC35E2B, SLC2A3, SALL2, HEY1, CXCL14, MMD, THOC2, LRP4, SASH1,
CASP10, CACNB2, TIMP4, PTPRZ1, YWHAB, AGT, UGP2, CEACAM5, GAD1, TRPM4, G0S2, RMND5A, CHEK1, PIM2, S100A7, SLC16A1, SLC35G2, CXCL5, ZNF423, GALNT7, EIF5, CRKL, MLC1, PAPSS1, ZBTB18,
VCL, SORBS1, FCGBP, ACACB, TGFBR3, ITGB1BP1, CFB, SDC2, PSCA, FGFR1, EDEM1, AQP1, MFAP4, ELK3, KIF2A, ITPR1, PRR15L, FCGRT, GAL, HK2, ELANE, MARCKS, NEMP1, HMGB1, CD93,
AK4, CELF1, SYT1, NRN1, PROM1, NTS, NTRK2, FOXJ3, ATP1A2, LEF1, APLP2, CHRDL1, WIF1, EXOSC4, S100A8, S100A9, KCND3, PCSK5, CSPG5, SEZ6L2, AQP3, GYG2, LMO2, ACKR1, PCDH9,
NUP107, CD36, PGAM1, MXRA5, CMAS, SERPINA3, CD99, HSP90AA1, APOBEC3A, SERPINA1, WEE1, SLC30A1, S100A12, KDM3A, PRUNE2, ROBO1, ALDH1A3, PIP, LY75, SLC1A3, OLFM1, STK26, NT5E, NKX2-2, SORD,
FABP4, AKR1C3, HELLS, ACKR3, STK32B, PRKAR2B, PLTP, FAR2, MEOX2, UPF3B, CARMIL1, CDKN2C, BEX1, APOD, WNK1, CD200, INSIG2, RGL1, MAFB, CXADR, INAVA, IGFBP5, TERF2, RTN4, TF,
NPY1R, NLGN4X, CCL13, LDHA, LTB, KYNU, SLC25A14, TRIM14, NELL2, PPP1R1A, IRAK3, PRTN3, RETREG1, SPINK1, ITIH5, IGF2BP3, POU4F1, ZDHHC17, GAPDH, TUBB2B, CA12, PLIN2, SCGB2A2, FTO, SON,
HIPK1, NBPF10, MEOX1, KRT20, CLDN1, DNTT, RGS5, CPVL, CFD, TCN1, FABP5, CRMP1, CLEC2B, FABP7, KCNJ16, PCSK1, WDFY3, TRIM9, DNAJC12, TFPI, DCLK1, ALOX5, BAZ1A, TMBIM6, EIF4G1

Down-regulated or lower (249):
STAR, AMOTL2, IL18, BCL7A, MSRB2, TM6SF1, GATA6, ATP8A1, TFRC, CSF1, MYO5A, NR4A2, EPHB3, TGM2, NUAK1, GAS6, FUT1, GADD45A, SPP1, COG7, PLK2, TMSB15A, LY86, ZBTB38, XYLT1,
CREB3L1, TNNT1, TMEM14A, RELB, DSP, GALNT10, OSBPL3, ENC1, TNNC1, GMPR, ASS1, CD9, ERCC1, AKT3, PLXNC1, CDC42EP1, SMURF2, ETHE1, IMPA2, NNMT, PGM3, PHLDA2, IER5, ALCAM, IFI6,
SDC1, SUPV3L1, MAMLD1, TRIP6, SLC25A11, TACC2, SMYD3, EMX2, BGN, AK1, SHC1, NUSAP1, TRIB3, EPHB4, RGS4, RPS27L, NXN, TSEN34, SIK1, TGFBR2, CXCL13, EPHX1, CEBPG, ASNS, NID2,
TCF21, AVEN, CAVIN1, NRP1, C1QB, FOSL1, GADD45B, SPINK2, UFM1, ATP6V1F, NDRG1, SMAD7, CNTNAP2, PAEP, RGS3, CDC42BPA, PIEZO2, PAPSS2, EXT1, NEBL, UGDH, TPM4, USP48, PEG10, MYOF,
PPIB, CD38, TSC22D3, FOSL2, THBS1, DIPK1A, SHB, KLF4, ITFG1, DACT1, ABHD4, GJA1, NDEL1, CDC42EP3, FHOD3, NT5DC2, S100A2, GLO1, SNAI2, AKR7A2, SULF1, MAGED1, TIMM9, FOXD1, AVPI1,
TMEM147, PLAUR, FXYD6, DEPTOR, COL10A1, NR1H2, ITGAE, MLPH, RHOD, TSPOAP1, CD84, PHYH, ST6GALNAC2, TAX1BP3, CKM, ABCG1, RAB3B, RABAC1, FXYD5, DLK1, HPCAL1, MICAL2, NUDT9, SSH1, HTRA1,
ZMAT3, MXRA7, RRBP1, KIAA0930, SFTPC, AKR1B1, MFAP2, AOC1, CD81, GSTT2, CD55, CTSD, NPC2, SRGN, CYP17A1, EDN1, VEGFA, NUPR1, SPINT2, COL4A3, NDUFA3, PLD3, AMIGO2, TIMM22, LRRC17,
CAPG, SPSB1, RGS10, EFNB2, SAC3D1, CHAC1, FGG, BLNK, PLS3, SLC46A3, TPST2, P3H2, RHBDF1, RGS1, RFNG, MUC5B, GREM1, SAMSN1, HSD17B11, BCL3, MPST, SFTPA2, PHLDA1, GADD45G, FIS1,
UPP1, C1QA, LXN, BCAM, CHP1, CEMIP, PHACTR2, ALDH3A2, F3, ARHGAP22, MICAL3, CXCL2, TARBP1, TNFRSF12A, DOCK10, HOPX, HCFC1R1, TMEM176A, RPS6KA2, NR3C1, ADGRF5, C2CD2, REXO2, LMNA, TUFT1,
FBN2, PTOV1, IGFBP4, PDGFRA, ARMCX1, CXCL9, VCAM1, PLXNA1, ZNF185, UBE2S, MT1E, LY96, ZNF586, APBB2, CTNND1, SH3BP4, KDELR3, HMG20B, BNC2, NEFH, WWC3, MRPS2, VEGFC, EAF2

Gene list: Pemirolast
